Set: Ap4 Paneth Adenoma Intestine GSE99437 1
Species: Mus musculus
Database: Enrichr library RNAseq Automatic GEO Signatures Mouse
Study: GSE99437
Set type: genes differentially expressed between conditions of a GEO RNA-seq study

Up-regulated or higher (250):
Gm8825, Card9, Rpl30-ps9, Dnajb3, H2-D1, Abcc3, Stom, Abcg2, H2-K1, Neto1, Oas3, Ifi44, Rnf213, Gm16585, Rpl17-ps8, Slfn4, Ptk6, RP24-323I19.1, Rhbg, Tmem9b, Chst4, Reg3g, Nat8f2, Il18bp, Gtpbp2,
Zzef1, Stat2, Upp1, Mgst1, Mrc1, Gm9794, Gm10313, Ap1g2, Pla2g2e, Epsti1, Gcnt1, Baiap2l1, Tmem125, Gm5305, Gm7389, Cox5b-ps, Mov10, Prss30, Gm29216, Gm9081, Mc1r, Batf2, Nat8f4, Ifi35, Ly6a,
Gm29164, RP23-108H19.3, Pin4-ps, Gm9385, Tmem82, Tmc5, Stat1, Rps8-ps1, Ptprh, Gmppb, Herc6, Rps15a-ps6, Bbln, Hypk, Slc44a4, Gm11953, RP23-296K6.1, Tmem150b, Renbp, Psd4, Tfip11, Psmb8, 2610528J11Rik, Gm5913, Gm8730,
Rtp4, Micall2, Tmem253, Gm2546, Tcf7l2, Sprr2a2, Fdft1, Naaladl1, Sema3e, Bst2, Tm4sf20, Ifi27, Gm12286, Mpi, Cfap157, Npffr1, Trim31, Gm28802, Myo1d, Gm8618, Gpat3, Cutal, Plet1, Cyp4f40, Dock10,
Slc25a48, Pik3c2b, Fabp6, Gm13341, Hmgcr, Oasl2, Fam3b, Cds1, Rps19-ps6, Guca2a, Vstm5, Unc13d, Rpl21-ps8, Krt8-ps, Mvd, Rps27a-ps2, Gdpd1, Lyrm7, Plekhm1, Hexa, Msx2, Slc51a, Parp12, Sqle, Ms4a8a,
Il1rn, Gm16061, Ldlr, Fam3d, Ubd, H2-T22, Pmvk, Rpl31-ps16, Plekhn1, Bkgd, Sack1f, Dusp23, Dmbt1, Aldh1l1, Gm12366, Pigz, Atp6v0b, Hsd17b7, Gm6170, Apobec2, Casp1, Reg3b, Hmgcs1, Pak2, Rps18-ps1,
Gm19087, Slx1b, Meltf, Cldn19, Map3k6, Gm5863, Lgals9, C2, Ces1f, Slc52a3, Gm14165, Galnt17, Oas1a, Gm11353, Nlrc5, Sp100, Muc13, Bcl2l15, Tnfsf13, Gm3336, Cerkl, Lypd8, Rps12-ps5, Cd38, Slfn5,
Gmds, Elovl6, Zbp1, RP24-447D19.3, Gm8864, Abhd6, Gm6548, H3f3c, Samtor, Insig1, Myo18b, Fat1, Khdc1a, Entpd8, Oasl1, Ttyh1, Oas2, Gm6905, Stk25, Trim34a, Nherf4, Ogfrl1, Manba, Gm12918, Trim12a,
Phgr1, Mocos, Ccdc50-ps, Prune2, Trim40, Igsf5, Slc7a9, Rpl31-ps8, H2-T23, Trim30d, Lss, Gm11249, Gm2445, Msmo1, Rpl17-ps9, Reg3a, Oas1g, Calml4, Nos2, Atp6v0a1, Rpl7-ps7, Slc39a14, Mgst2, Ifit1, Myo7a,
Trim5, Uba7, Mkrn2os, Gramd2a, Ceacam2, Cnksr1, Cyp51, Gm45140, AIM1, RP24-545I11.1, Helz2, Irf7, Gsdmd, Rigi, Ccnd2, Tm4sf4, Thnsl2, Suox, Slc6a9, Irgm1, Sprr2a3, Naip6, Slc39a5, Ms4a18, Xaf1

Down-regulated or lower (250):
Slain1, Shisa7, Mex3d, Hao2, Gm26571, Mcpt8, Cachd1, Prss12, Ifitm3, Ifitm2, Zfpm1, Hey1, Btbd17, Nrn1, Itga2b, Gstm1, Gm5148, Nav2, Adgrg3, Notch1, Vgll4, Gm2a, Gm14388, T, Pcdhgc3,
St8sia5, Tmeff1, Tspan9, Ang4, 2810459M11Rik, Clic6, Card11, Mycl, Mtcl2, Cdh5, Nde1, Ildr2, Gata2, Tmod2, Igkv4-63, Lgr5, Slc14a1, Mcpt4, AI467606, Grb14, Nxn, Pbx3, Psip1, Soat1, Patz1,
Cdk1, Klhl8, Amt, Cyp1b1, Scml2, Lmo4, Irx5, Tmem45a, Ankrd26, Trpv6, Pip5k1c, Cmtm7, Atp8b5, Igfbp4, Lfng, Zc3h12c, Tgif2, Sinhcaf, Ephb4, Slc1a4, Mboat2, Tspan32, Tnnt2, Pcyt1b, Chst15,
Pls3, Cldn6, Ctxn1, Ncs1, Smo, Mcpt2, Fabp5, Kit, Csf2rb2, Prox1, Fads1, GM20671, Wasf1, Fn1, Robo1, Kcnq1, Arhgef17, A2m, Rgs18, Asb4, Prr18, Tmem273, Alox12e, Alox5ap, Ago1,
Mvb12b, Tpsb2, Csf2rb, Padi4, Srgap3, Chil3, Ust, Jag2, Foxc1, Fcer1a, Ptpn14, Mex3a, Cpa3, Pak6, Gm5510, Spata13, Tmem233, Ackr5, Gpc3, Apln, Arid5b, Mta1, Stra6, Sox17, Hmgb2,
Zbed3, Gm14681, Slc29a1, Sorcs2, Chsy1, Tgfb1, Smc2, Dnah17, Runx2, Zfp618, Slc7a5, Scarb1, Galnt18, Nphs2, Sema4d, Smoc2, Cma1, St3gal3, Jmy, Hacd4, Padi2, Slc39a6, Igkv12-89, Alox5, Olfm4,
Evl, Prkd3, Adra2a, Ncapd3, Prrc2b, Cma2, Stk26, Cdkn2c, Gls2, Slc40a1, Ptn, Cpe, Tfpi, Otop1, Tph1, Hdac7, Znrf3, Tead2, Mcpt9, Cnn3, Slc16a12, Chn1, Homer3, Tcf7, Cgnl1,
Limch1, Emilin2, Gbx2, Cpxm2, Zdhhc8, Syngr1, Gas1, Kif26b, Tbx1, Ms4a2, Alox15, Rbm38, Ptprz1, Rdh1, Camkk2, Hs6st2, Tent5c, Pitx2, Gpr161, Nefl, H1f10, Slc9a3, Rab44, Mrps35, Arsi,
Dmpk, Bcl7a, Abcc4, Cadm4, Fam167a, Snrpg, Rarb, Tmem158, Trim34b, Mcpt1, Irx4, Nt5dc2, Wfdc2, Cyyr1, Bend5, Trim28, Cd200r3, Chil4, Il23a, Atp5mc2, Ctsl, Fzd4, Cd34, Rap1gap, Slco5a1,
Ifitm1, Pgm2l1, Frmpd1, Sting1, Rbms3, Pi16, Epha7, Rprd1a, Cyp11a1, Homer2, Asprv1, Myo5a, Arl4c, Nrep, Itgb8, Slc41a1, Vangl2, Gata1, Casq1, Flt1, Zfp334, Nebl, Fscn1, Rtn4rl1, Mamld1
